Cell-essential genes from a targeted transcription factor screen in K-562
Homo sapiens, BioGRID ORCS

this is not a genome-wide screen; the authors screened a targeted kinase domain library in AML versus non-AML cells

Cells: K-562 (Chronic Myeloid Leukemia Cell Line)
Setup: Timecourse, 12 Doublings
Phenotype: cell proliferation
Library: Human Kinase Domain-Focused CRISPR Knockout Library (CRISPRn, knockout, Cas9)
Format: Pool, negative selection
Genes scored: 479
Analysis: Log2 Fold Change (L2FC)
Hit criterion: Score.1 (CRISPR Score (CS)) < -1.5
Study: Tarumoto Y (2018), PMID 29526696

Hits (55):
- CHEK1 (checkpoint kinase 1): CRISPR Score (CS) -10.5
- ABL1 (ABL proto-oncogene 1, non-receptor tyrosine kinase): CRISPR Score (CS) -9.34
- TRRAP (transformation/transcription domain associated protein): CRISPR Score (CS) -8.43
- CDK9 (cyclin dependent kinase 9): CRISPR Score (CS) -7.93
- MAPK14 (mitogen-activated protein kinase 14): CRISPR Score (CS) -7.89
- PLK1 (polo like kinase 1): CRISPR Score (CS) -7.83
- PKMYT1 (protein kinase, membrane associated tyrosine/threonine 1): CRISPR Score (CS) -7.82
- AURKB (aurora kinase B): CRISPR Score (CS) -7.08
- CDK7 (cyclin dependent kinase 7): CRISPR Score (CS) -6.83
- RIOK1 (RIO kinase 1): CRISPR Score (CS) -6.77
- PLK4 (polo like kinase 4): CRISPR Score (CS) -6.02
- CDK1 (cyclin dependent kinase 1): CRISPR Score (CS) -6.02
- ATR (ATR checkpoint kinase): CRISPR Score (CS) -5.96
- CDK12 (cyclin dependent kinase 12): CRISPR Score (CS) -5.55
- AURKA (aurora kinase A): CRISPR Score (CS) -5.54
- CDC7 (cell division cycle 7): CRISPR Score (CS) -5.54
- WEE1 (WEE1 G2 checkpoint kinase): CRISPR Score (CS) -5.28
- PRP4K (pre-mRNA processing factor kinase PRP4K): CRISPR Score (CS) -5.23
- BCR (BCR activator of RhoGEF and GTPase): CRISPR Score (CS) -5.21
- MAPK1 (mitogen-activated protein kinase 1): CRISPR Score (CS) -5.04
- MTOR (mechanistic target of rapamycin kinase): CRISPR Score (CS) -4.84
- MAP2K3 (mitogen-activated protein kinase kinase 3): CRISPR Score (CS) -4.55
- RIOK2 (RIO kinase 2): CRISPR Score (CS) -4.04
- WNK1 (WNK lysine deficient protein kinase 1): CRISPR Score (CS) -3.99
- TTK (TTK protein kinase): CRISPR Score (CS) -3.67
- TRPM7 (transient receptor potential cation channel subfamily M member 7): CRISPR Score (CS) -3.17
- NRBP1 (nuclear receptor binding protein 1): CRISPR Score (CS) -2.94
- DYRK1A (dual specificity tyrosine phosphorylation regulated kinase 1A): CRISPR Score (CS) -2.56
- RIPK1 (receptor interacting serine/threonine kinase 1): CRISPR Score (CS) -2.53
- TNK1 (tyrosine kinase non receptor 1): CRISPR Score (CS) -2.49
- DYRK2 (dual specificity tyrosine phosphorylation regulated kinase 2): CRISPR Score (CS) -2.43
- AKT2 (AKT serine/threonine kinase 2): CRISPR Score (CS) -2.43
- TSSK2 (testis specific serine kinase 2): CRISPR Score (CS) -2.42
- PRKD3 (protein kinase D3): CRISPR Score (CS) -2.41
- HIPK1 (homeodomain interacting protein kinase 1): CRISPR Score (CS) -2.39
- PINK1 (PTEN induced kinase 1): CRISPR Score (CS) -2.18
- BUB1B (BUB1 mitotic checkpoint serine/threonine kinase B): CRISPR Score (CS) -2.13
- PDPK1 (3-phosphoinositide dependent protein kinase 1): CRISPR Score (CS) -1.95
- NEK2 (NIMA related kinase 2): CRISPR Score (CS) -1.89
- SMG1 (SMG1 nonsense mediated mRNA decay associated PI3K related kinase): CRISPR Score (CS) -1.82
- STK11 (serine/threonine kinase 11): CRISPR Score (CS) -1.81
- NPR1 (natriuretic peptide receptor 1): CRISPR Score (CS) -1.76
- PDGFRB (platelet derived growth factor receptor beta): CRISPR Score (CS) -1.74
- PRKY (protein kinase Y-linked (pseudogene)): CRISPR Score (CS) -1.72
- IRAK4 (interleukin 1 receptor associated kinase 4): CRISPR Score (CS) -1.69
- WNK3 (WNK lysine deficient protein kinase 3): CRISPR Score (CS) -1.69
- MAP3K4 (mitogen-activated protein kinase kinase kinase 4): CRISPR Score (CS) -1.66
- TSSK1B (testis specific serine kinase 1B): CRISPR Score (CS) -1.66
- MAP3K2 (mitogen-activated protein kinase kinase kinase 2): CRISPR Score (CS) -1.65
- ERN1 (endoplasmic reticulum to nucleus signaling 1): CRISPR Score (CS) -1.64
- RAF1 (Raf-1 proto-oncogene, serine/threonine kinase): CRISPR Score (CS) -1.63
- KIT (KIT proto-oncogene, receptor tyrosine kinase): CRISPR Score (CS) -1.62
- CHUK (component of inhibitor of nuclear factor kappa B kinase complex): CRISPR Score (CS) -1.55
- ERBB3 (erb-b2 receptor tyrosine kinase 3): CRISPR Score (CS) -1.54
- PTK2B (protein tyrosine kinase 2 beta): CRISPR Score (CS) -1.54
